MGS290 C2c12 myoblast overexpression miR29a v control GSE26764
Homo sapiens, Enrichr library SysMyo Muscle Gene Sets

Study: GSE26764
Set type: genes differentially expressed in disease samples or models against controls
Resource: http://sys-myo.rhcloud.com/

Down-regulated or lower (300):
CCND2, ADAM17, TAF13, KLHDC3, GTF2E2, PLAU, COL5A2, HEPHL1, ING4, TUG1, PTDSS1, MAPK6, MIR26A-2, SERPINH1, KCTD9, PDE7A, ERP29, H2AC8, DOT1L, GLRX5, NANOS1, ANKRD52, C1QTNF6, IFITM1, KCNK5,
CINP, COL8A1, MAZ, MRPL50, SPRR1A, NIT2, CBX6, H2BP2, GM22, KMT5C, EIF2B1, ATXN7L3B, MMP2, ARRDC3, H2AC11, PEX19, SEPTIN2, SLC71A2, PDGFA, COL5A3, IFRD2, CASP2, PRDX3, TINAGL1, TMA7,
COA5, COL4A2, MAP2K3, PEDS1, TESK2, CHIC2, GOLGA7, PHF10, GAS2L1, TIMCC, KCTD20, VPS13A, RAP2A, SNRPF, ZBTB5, PLXNA1, TRIB3, PARVB, COX11, HIST2H3C2, ARNT, NCOA4, PYGO2, FAM168B, WWTR1,
GPR137B-PS, AMER1, IFI30, CREB1, FOXRED1, UBAC1, COL4A1, PPIC, GXYLT2, H3C1, ITPRIPL2, ZFP664, CHN2, SMIM3, SLC16A13, JARID2, MCPT8, ZNF568, ATAD2B, H2AC21, SPNS1, DCTPP1, COL6A3, ABCB6, BLMH,
SPRYD3, LARP4B, COL6A1, TET3, TMEM164, HACD1, ADGRG3, NEFM, CMKLR1, NARF, H2-T23, CDK2, CTPS1, MB21D2, SLC5A3, SKP2, INPP5A, TNFRSF1B, SNORA70, NAA40, ELF4, TRIM47, SNRPC, CTH, SLC36A4,
ATP10A, SPRR2K, AREG, CDCA7, COL1A2, GZME, RNPEPL1, GM5643, LDLRAP1, AW549877, H4C3, PIGQ, IER2, GM7285, AACS, 2610524H06RIK, SLC7A3, BPNT2, TEX30, ERRFI1, SERF1A, HIST2H3C1, CYB561A3, DHCR7, NKIRAS2,
CISD1, H4C6, KYAT3, CPSF4, TMEM39A, ZFP41, GM10651, SLC35F5, SPRTN, KDELR3, TIAM1, DCP2, USB1, MERTK, GM10343, PPID, LOXL2, XPOT, H1-1, SDC4, SH3PXD2A, PUS7L, MYBL2, ATXN7L3, AGPAT5,
MFAP3, PPM1G, EPHA1, SRD5A1, TMEM87B, IFNAR1, MTA1, TOLLIP, UPK1B, CDC25B, OSTC, BEX1, PTPN11, DRAM1, DNMT3A, ELOVL5, CHAC1, NDST1, POGLUT2, AP2M1, GJB2, GPR141, CAMSAP1, PHF5A, PIK3CB,
ELF2, MIR19A, GM6194, RPS6KA4, CASP7, EPHA3, SLC1A5, ATP6V1A, RMND5A, BORA, E2F2, CDK6, ELMOD2, DCAKD, DERA, GM7931, SPRY4, KLHL42, PRKCI, KDM6B, KDM7A, TSPAN5, CDC23, MGAT4B, 4931406P16RIK,
FBN1, LY6C1, COL5A1, ZNF496, TXNIP, PLEKHA1, TLK2, ARL5B, COL1A1, KCNN4, PTP4A1, PAN2, GM4889, WDR5, SLC7A1, GPRC5A, KCTD3, FRRS1, PFDN4, MCRIP1, P3H1, APH1A, GM13034, SSR2, SNX8,
TRIAP1, AQP5, DNA2, SLC16A1, CAV3, GM6177, DGCR2, TRAF4, NDC1, ANKRD27, CERK, SLC6A9, H2AC4, ISG20L2, RPS24, TMEM45A, KRT80, NFKB1, DHRS13, MMP15, UPRT, CDH18, NUDT16L1, BAK1, TAB1,
EI24, ETV4, NUDCD2, CDKN2C, ATP8B2, GM9222, ITGA6, COL3A1, VAMP3, WDR45B, SNORD68, EFNA2, VLDLR, SLC2A3, HABP4, ADAM19, CTNNBIP1, GDE1, COX15, 2810417H13RIK, ZFP91, TMEM97, GCNT4, SH3GL1, STRN
